Organism: Homo sapiens
Source: Enrichr library LINCS L1000 Chem Pert Consensus Sigs
Set type: genes differentially expressed after treatment with a drug or compound
Resource: https://maayanlab.cloud/sigcom-lincs/#/Download

Up-regulated or higher (247):
ADAMTS1, ADGRG6, ADIRF, AKAP12, AMACR, AMIGO2, ANKRD6, ANO1, ANXA2, APOLD1, AQP3, ARHGAP6, ARL3, ARPP19, ATF5, ATRX, BACE2, BFAR, BHLHE41, BMPR1A, BPIFA1, BRCC3, BTBD1, C1GALT1C1, C7,
CAMLG, CANT1, CANX, CAP2, CASP7, CAST, CCDC91, CCL5, CCN1, CCN2, CCNG1, CD2, CD96, CDC42, CDCA4, CDH3, CEP57, CETN2, CHSY1, CLIC3, CLINT1, CNOT4, COBL, COL5A2, COMMD10,
CPB1, CREBL2, CRLF1, CRYZ, CTSH, CXCL12, CXCL9, CYP4B1, DAXX, DCUN1D1, DECR1, DEFB1, DLD, DSG2, EIF3E, ELF5, ELK3, ERAP2, ETV4, EXOSC4, F8, FABP4, FAIM, FAM107A, FECH,
FMO2, FOXC1, FRZB, GAS1, GATM, GBP1, GPRC5A, GRAMD1C, GRB14, GTPBP8, GZMA, GZMB, GZMK, HBB, HLA-DQA1, HMGB3, HMGN1, HOMER2, HS3ST1, HSD11B1, HSD11B2, ID1, ID3, ID4, IDH2,
IFI27, IFIT1, IFIT3, IFIT5, IFT81, IGF1, IMPDH2, INSIG1, ISG15, ISG20, ISOC1, ITFG1, JADE3, KCTD12, KIAA0040, KIAA0753, KIF5C, KLHL27, KRT81, LAMP5, LDB2, LDHB, LPL, LRRC17, LYZ,
MAPT, MARCKSL1, MCAM, MCOLN1, ME2, MECOM, MEF2C, MICB, MNAT1, MNS1, MSLN, MSMB, MSN, MYCL, MYL6B, MYLK, MYO5C, MYO6, NAP1L1, NDN, NEBL, NEDD9, NES, NFE2L3, NFIB,
NKG7, NME5, NMI, NPM1, NPY1R, NR2F2, NR3C1, NSDHL, NUBPL, OLR1, PACSIN3, PCDH9, PDCD4, PEG3, PEX12, PIGP, PJA2, PLCB1, PLK1, PLS1, PLTP, PMEPA1, PPARG, PPM1H, PPP1R3C,
PRF1, PRPF4, PSME1, PTCH1, PTGES, PWP1, RBM3, RBP1, RPH3AL, RPL39L, RXYLT1, S100A2, S100P, SCD, SCD5, SCGB1A1, SCNN1A, SCNN1B, SEC11A, SERPINA3, SERPINB5, SERPINI1, SLC12A1, SLC25A5, SLC39A8,
SLC4A1, SNX10, SOBP, SORL1, SRGN, STAP2, STAT1, STIMATE, STOM, TAF7, TAPBP, TBC1D9, TBL1XR1, TCIM, TCN1, TDP1, TGFA, TGFBR2, TGM2, THAP10, THBS1, TLE2, TM2D3, TM9SF3, TMPO,
TNFSF10, TNNC1, TOX3, TRIM22, TRIM32, TSEN2, TSPAN12, TSPAN6, TSPAN8, TXNDC15, UBQLN2, UQCRB, VAT1, VBP1, VLDLR, WASF3, WIF1, WWTR1, ZBED8, ZMAT3, ZNF185, ZNF652

Down-regulated or lower (240):
ABCC1 ADARB1 ADIPOR2 AFP AGO3 AHR AHSG AKR1B1 AKR1B10 AKR1C1 AKR1C2 AKR1C3 ALDH2 ALDH3A2 ALDOA ALG8 ALOX5 ANGPT1 ANPEP APLP2 APOB ARL4A ARNT2 ASPH ASS1
ATF4 ATG4B ATP11B ATP2A3 ATP2B1 AUP1 AZGP1 BASP1 BEX1 BIK BRD4 CA2 CALML5 CCDC86 CCL2 CCL20 CCNB1 CCNL1 CD36 CDC25B CDIPT CDK11A CEBPG CHAC1 CHIC2
CHMP4A CLCA2 CLCN7 CLIP3 COCH COL1A1 COL1A2 COLEC12 CSF1 CX3CR1 CXCL1 CYBRD1 DCT DENND4B DGKD DNAJA3 DNAJB1 DNAJB6 DPF2 DUSP2 DYNC1H1 DYNC1LI2 EAPP ECM1 EIF4G1
EIF5A ELP1 EMP1 EPS8 EXPH5 EXT1 F2RL1 FCGBP FLG FMOD FRY FTH1 GAB2 GABRE GADD45A GAS6 GCLC GFPT1 GGA1 GNAI1 GNG11 GPI GPX4 GSR GSTA4
GSTM3 GSTP1 HK2 HMG20B HMOX1 HPCAL1 HPGDS HSPA1A HSPA2 IARS2 IER5 IFRD1 IGF2BP3 IGSF3 IL13RA2 IL1R1 IL24 IL6 IL6R INPP1 IRS2 ITPKB KDM5D KLF11 KLF5
KYNU LEF1 LOX LTBP3 LXN LYPD3 MAP7 MAT2A MET MFAP5 MFSD12 MICAL2 MMP11 MMP2 MSH6 MT1E MT1F MT1G MT1H MT1M MT1X MT2A MT3 MYB NAV2
NBPF10 NCAPD2 NDUFV1 NFATC1 NFIC NID2 NPIPA1 NQO1 NRCAM NSFL1C NTS NUMA1 NXF1 OSER1 OTUB1 PAX6 PCOLCE PEPD PER1 PFKM PHF10 PHLDA2 PI3 PIM1 PIP5K1B
PLA2G4A PLAC8 PLCXD1 PLXNB2 PMAIP1 PMEL PMP22 PNN PNOC POLR2I POU2AF1 PROM1 PSAT1 PSMD4 PTP4A3 PTX3 PUF60 RAB4B RASGRP2 RGCC RUNX3 RXRA SCG5 SCGB2A1 SERPINB2
SH3BP4 SHOX2 SI SLC39A14 SLC3A2 SLC7A5 SLCO4A1 SMAD1 SNAP25 SORT1 SPEN SPINK2 SPON1 SQSTM1 SRRM2 SSBP2 TALDO1 TAX1BP3 TFAP2A TGFBI TIPARP TM4SF20 TMEM147 TMEM158 TNFAIP2
TRAPPC3 TRIB3 TRIP6 TRMT112 TSKU TTLL12 TUBA4A TUBB6 UBR4 UCHL1 VGLL4 VNN1 VPREB3 VPS72 ZSWIM8

Gene set: MW-SHH-54
